Organism: Homo sapiens
Source: Harmonizome dataset LINCS L1000 CMAP Chemical Perturbation Consensus Signatures
Set type: small molecule perturbation
Association: gene-small molecule associations by differential expression of gene following small molecule perturbation
Measurement: gene expression by L1000 assay

Increased expression (8):
CANT1, SGCB, ID4, UBQLN2, SOX9, CNOT4, BTG2, MAP7

Decreased expression (10):
NVL, SLC25A30, UNG, TEAD1, TRMT9B, CENPN, MRPL36, DEPDC1, RPAIN, ARPC5L

Set: tyloxapol
